BRD-K12762134_-666_SW620_6.0_h_11.1_um
Homo sapiens, Harmonizome dataset LINCS L1000 CMAP Signatures of Differentially Expressed Genes for Small Molecules

Set type: small molecule perturbation
Association: gene-small molecule associations by differential expression of gene following small molecule perturbation
Measurement: gene expression by L1000 assay

Increased expression (74):
GSTT1, RBPMS, LBH, TNFRSF21, CP, TRIM2, ADH1B, DOK5, VEGFA, PPOX, PIK3CA, SLC6A8, JCHAIN, H2BC21, TNNT1, TFAP2A, RTN2, FN1, MEIS2, STON1, TOX, SLC27A3, PDE2A, PLIN2, KRT14,
TMSB15A, JCAD, CCNG2, SCN3A, EPAS1, KLF11, PEG10, PDGFD, PLPP3, HLA-DQA1, GREM1, PAPSS2, PCK1, RND3, DEPP1, FOXF2, NNMT, RGCC, ASS1, NPTX2, FOLR1, TBXA2R, HPGD, C6orf62, UBE2J1,
CLCA4, CRIM1, HOXD1, SLC38A1, TPM4, IFNAR1, 1060P11.3, THBS1, PMM2, ALDH3A2, DENND1B, CAMK2N1, CHI3L1, PPP1R3C, SLC14A1, MN1, TEK, FLT1, CD44, FGFR2, MDFIC, PDE4B, CD52, ADM

Decreased expression (33):
- ALDH2 (aldehyde dehydrogenase 2 family member)
- BEX1 (brain expressed X-linked 1)
- BUD23 (BUD23 rRNA methyltransferase and ribosome maturation factor)
- CDCA4 (cell division cycle associated 4)
- CLEC11A (C-type lectin domain containing 11A)
- COL1A1 (collagen type I alpha 1 chain)
- COL9A3 (collagen type IX alpha 3 chain)
- CST3 (cystatin C)
- CXCL1 (C-X-C motif chemokine ligand 1)
- CXCL8 (C-X-C motif chemokine ligand 8)
- CYBA (cytochrome b-245 alpha chain)
- DEFB1 (defensin beta 1)
- EIF1AY (eukaryotic translation initiation factor 1A Y-linked)
- FKBP10 (FKBP prolyl isomerase 10)
- GANAB (glucosidase II alpha subunit)
- GOLM1 (golgi membrane protein 1)
- HOXC6 (homeobox C6)
- IGFBP2 (insulin like growth factor binding protein 2)
- PCDH9 (protocadherin 9)
- PLAAT3 (phospholipase A and acyltransferase 3)
- RAMP1 (receptor activity modifying protein 1)
- RBP1 (retinol binding protein 1)
- RPS26 (ribosomal protein S26)
- S100P (S100 calcium binding protein P)
- SFRP1 (secreted frizzled related protein 1)
- SNHG32 (small nucleolar RNA host gene 32)
- SORD (sorbitol dehydrogenase)
- SRSF6 (serine and arginine rich splicing factor 6)
- STARD13 (StAR related lipid transfer domain containing 13)
- TCN1 (transcobalamin 1)
- TFF3 (trefoil factor 3)
- TNFSF13 (TNF superfamily member 13)
- TSPAN8 (tetraspanin 8)
